Organism: Homo sapiens
Source: Harmonizome dataset LINCS L1000 CMAP Signatures of Differentially Expressed Genes for Small Molecules
Set type: small molecule perturbation
Association: gene-small molecule associations by differential expression of gene following small molecule perturbation
Measurement: gene expression by L1000 assay

Increased expression (153):
1060P11.3, ACKR3, ADAMDEC1, ADGRL4, ADH1B, ALDH5A1, ANGPTL2, ANXA9, AQP9, ARMCX1, ASPN, ATF3, BEX4, BLNK, BTG2, CCL4, CD14, CD163, CD93, CDC50B, CDH1, CHI3L1, CLC, CLEC10A, CLEC7A,
COL1A2, CPE, CPQ, CRABP2, CTSV, CTSZ, CXCL2, CXCR4, CYBB, CYRIA, DACH1, DEFA4, DKK3, EGR1, EPHX1, ERBB4, ESR1, ESRP1, EXT1, F11R, F13A1, FCER1G, FGL2, FHOD3, FLT1,
FOS, FRY, FXYD6, G0S2, GADD45A, GADD45B, GALNT3, GAS6, GASK1B, GATA6, GCLC, GLUL, GPNMB, GPRASP1, HCAR3, HLA-DQA1, HMOX1, HSD17B6, HSPA2, HSPA6, ID4, IFITM1, IGFBP5, IGSF6, IL1R1,
IL1RN, IQGAP1, IRF6, IRF9, ISG15, JCAD, JUNB, KCNJ2, KCTD12, KCTD14, KRT19, KRT23, LGR5, LYZ, MAGI2, MAN1A1, MAOA, MEIS2, MME, MMP12, MMP9, MOXD1, MPO, MPZL2, MTSS1,
MXRA5, NR4A2, OSBPL1A, PAK1, PCDH7, PCK1, PLBD1, PLN, PLPPR4, PLVAP, PMAIP1, POSTN, PPP1R3C, PRSS16, PTGS1, PTN, PTPRO, PYCARD, RAB25, RARRES2, RBP1, RCBTB2, RGS16, RGS2, RGS5,
ROBO1, S100A8, S100A9, SCARB2, SCGB2A1, SERPINA1, SLC27A6, SMC1A, SOX17, SPINT1, STC1, SULF1, SUSD4, TCIRG1, TEK, TF, TFAP2A, THBS1, THBS2, THY1, TMEM35A, TNNT1, TRIB1, TSPAN7, TYROBP,
VTCN1, WNT5B, ZNF91

Decreased expression (112):
ABCE1, ACTN1, ADGRG6, AK1, AKAP7, ALCAM, AMD1, AQP3, ARHGEF2, ARMCX6, ARPC5L, ATP1A1, ATP1B1, BAG3, BEX3, BLMH, BNIP3, BTBD3, BUB3, CCNA2, CD99, CDC25A, CDC25B, CEMIP2, CHERP,
CHPT1, CLIC4, CXCL14, CYTL1, DKK1, DNAJC12, DPYSL2, DUSP4, DYNLL1, EIF1AY, EIF5A, EPS8, FAM13A, FOLR1, FOXJ3, GRWD1, HOXC6, HPCAL1, HSPA8, IGFBP4, INPP4B, JPT1, KDM5D, KRT10, KRT7,
LAMB1, LAMC1, LAPTM4B, LIMCH1, LSM6, MAP7, MARCKS, NAA15, NFIB, NNMT, NOC3L, NOSIP, NPY, NR2F2, NUP62, NUP98, PBK, PLAC8, PLK1, PMP22, PPARG, PRDX1, PRKCA, PRPF4, RAB13,
RAE1, RNF167, RPL27A, RPS11, RPS26, RPS6KA1, RUVBL1, SACS, SERPINE2, SHLD2, SLC16A3, SRPX, STX1A, SUV39H1, TACC3, TAX1BP3, TCN1, TFAP2B, TFB2M, TGFBR2, TIMP3, TM4SF1, TM9SF3, TNFRSF10B, TNPO1,
TSC22D1, TTF1, TUBB6, TXLNA, UAP1, UBE2S, UTP14A, WWTR1, YTHDF1, YWHAE, YWHAQ, ZBTB18

Gene list: BRD-K01896723_2-morpholino-N-((5-nitro-1H-benzo[d]imidazol-2-yl)methyl)-9-(thiophen-3-yl)-9H-purin-6-amine_A375_24.0_h_10.0_um
